Set: AF-28-FX20_10uM
Species: Homo sapiens
Database: Harmonizome dataset NIBR DRUG-seq U2OS MoA Box Gene Expression Profiles
Description: Dose=10uM, Probenecid, TRPV2 (Vanilloid VR2 Receptor) Agonists;MRP-1 Inhibitors targeting ABCC1, SLC22A6, TRPV2 (Novartis, 4911)
Link: https://pubchem.ncbi.nlm.nih.gov/compound/4911
Set type: drug perturbation
Association: gene-drug perturbation associations by differential expression of gene following drug perturbation
Measurement: gene expression by RNA-seq

Increased expression (21):
FBXW5 RPSA FAU APEH UPP1 GADD45GIP1 TMSB10 RPS5 PSMB6 TBCB KRT18 RPS15 PSMB3 RPS27 RPL37A C19orf33 MICALL1 ANGPT2 RPL28 FAHD2A ATP5ME

Decreased expression (5):
STYX NRTN PCBP1 POTEF APEX1
